BB-45-NH69_1uM
Homo sapiens, Harmonizome dataset NIBR DRUG-seq U2OS MoA Box Gene Expression Profiles

Dose=1uM, Mosapride, 5-HT4 Agonists targeting HTR4 (Novartis, 119584)

Link: https://pubchem.ncbi.nlm.nih.gov/compound/119584
Set type: drug perturbation
Association: gene-drug perturbation associations by differential expression of gene following drug perturbation
Measurement: gene expression by RNA-seq

Increased expression (1):
- TIMM8B (translocase of inner mitochondrial membrane 8 homolog B)
